Organism: Mus musculus
Source: Enrichr library RNAseq Automatic GEO Signatures Mouse
Set type: genes differentially expressed between conditions of a GEO RNA-seq study

Up-regulated or higher (250):
Ackr3, Acot2, Actg1, Adamts4, Adgre5, Agtr2, Akr1b1, Aldh16a1, Aldh1l2, Apex1, Arhgap19, Asb4, Atf4, Atf5, Atp2b4, Atp6-ps, Aurka, AW551984, BC034090, Bcat1, Calcrl, Capn5, Cavin2, Ccdc8, Ccn4,
Ccnb1, Ccnb2, Cd200, Cd82, Cdc20, Cdca4, Cdca8, Cdh15, Cdk2ap1, Cdk4, Cdk5r1, Cdkn1c, Cenpa, Cep41, Cited1, Cks1b, Clip3, Col14a1, Col6a1, Col6a2, Creb3l1, Csrp1, Cth, Cthrc1, Cxadr,
Ddit4, Dglucy, Dll1, Dpysl3, Dtx4, E2f2, Echs1, Eif4h, Elovl6, Emp3, Epha3, Eya2, Fbln5, Fdft1, Fgfr4, Fscn1, Fus, Fzd4, Gars1, Gas1, Glce, Glipr2, Gm10123, Gm10275, Gnai1,
Gprin1, Gpt2, H2az1, H2az2, H3f3b, Hes1, Hey1, Heyl, Hmgn2, Hnrnpa0, Hnrnpa1, Hnrnpl, Htra1, Id1, Idh1, Igfbp3, Il13ra1, Ilf3, Incenp, Itm2a, Jdp2, Junb, Kctd15, Kif11, Kif22,
Kif2c, Klf10, Lgals1, Lig1, Lix1, Lmnb1, Lmnb2, Lmo4, Lonp1, Lpar4, Lrp12, Lrrc17, Lsp1, Mab21l3, Maged1, Marcks, Marcksl1, Mboat1, Mcm2, Mcm3, Mest, Mfsd2a, Mthfd1l, Mthfd2, Mtr,
Mycl, Myl9, Myod1, Ncapd2, Nckap5l, Ncoa1, Ndc80, Ndrg1, Nek2, Ngfr, Nnat, Nop14, Notch3, Nrk, Nup62, Nusap1, Nxn, Olfm1, Olfml2a, Olfml2b, Id3, Parm1, Pcbp2, Pck2, Pclaf,
Pdgfc, Peg10, Pitx3, Pknox2, Plk1, Plxdc2, Pmf1, Pnma8b, Pnrc2, Postn, Ppp1r15a, Prmt1, Psat1, Pspc1, Psph, Ranbp1, Rbm14, Rbm3, Rcc2, Rgs5, Rnps1, Robo1, Rpl13, Rpl5, Rplp1,
Rps6ka6, Sack1d, Sash1, Scd2, Sema3e, Sema6a, Sema6b, Serpine2, Serpinf1, Serpinh1, Sesn2, Shmt2, Six1, Skp2, Slc24a3, Slc25a39, Slc29a1, Slc40a1, Slc6a6, Slc6a9, Slc7a11, Slc7a3, Slc7a5, Snx1, Sox4,
Sox8, Spag5, Spats2l, Spc24, Spry4, Srebf2, Srsf1, Srsf2, Srsf6, Stard5, Stc1, Steap1, Stmn1, Sulf1, Sulf2, Suv39h1, Sytl2, Tacc3, Tanc2, Tap2, Tars1, Tcerg1l, Tcof1, Tdg, Tead2,
Tmem209, Tnfsf11, Tox2, Tppp3, Trib3, Trim28, Trim66, Tro, Trp53, Tshz3, Tubb3, Tubb5, Txnip, Txnrd1, Ube2s, Ugdh, Uhrf1, Vgll2, Vgll3, Wars1, Ywhaq, Zc3hav1, Zfp423, Zfp703, Zyx

Down-regulated or lower (250):
Tceal7 Pdlim3 Synpo2 Nr3c1 Ryr1 Hjv Sorbs2 Myoz2 Ppm1l 1110002E22Rik Pdk1 Mylpf Wfs1 Dlgap4 Myom3 Coq8a Trp53inp2 Tm6sf1 Prkaa2 Fam78a Col25a1 Ahnak Ldb3 Nav2 Gprc5c
Myl4 Myl1 Ablim3 Mybph Ckm Gan Golga4 Dclk1 Chrng Sort1 Atp1b1 Arhgap10 Tmem38a Lmod3 Laptm4a Obscn Fhl1 Tgfb3 H1f2 Zdbf2 Fabp3 Dyrk2 Tns1 Myh8 Mfhas1
Tor3a Rap1gap2 Zbtb20 Stim1 Jup Obsl1 Syne1 Pacsin3 Mef2c B3galt2 Mypn mt-Co1 Ccnd2 Fxyd6 Insr Cav3 Tnnt2 Atp13a3 Myot Zfp106 Smpx Fhod3 Klhl30 Setd7 Porcn
Bhlhe40 Dag1 Dnaja4 Tnnt3 Npnt Atp1a2 Xirp2 Mymk Gja5 Ankrd23 Afap1l1 Ttc9 Kdm7a Dysf Bin1 Mylk4 Hspa5 Myh1 Bex1 Cacna2d1 Camk2a Macf1 Akap6 3425401B19Rik Ankrd2
Gyg1 Cdh13 Pygm Actn3 Actn2 Casq1 Tmem182 Trim54 Dnajb11 Thbs1 Serpine1 Amotl1 Cacng1 Filip1 Slitrk4 Neb Lmo7 Srgap3 Tnnc2 Galnt17 Ppp2r3a Txlnb Palld Alpk3 Arpp21
Dmd Chrna1 Bcl6 Arhgap28 Pkhd1 Sntb1 Itgb1bp2 Hspb7 Klhl31 Mb Sgcg Hspb8 Atp9a Casq2 Srgap1 Mtcl1 Tnnc1 Pde4dip R3hdml Myh3 Cers6 Sdf2l1 Trim63 Coro6 Inpp4b
Ptprf Fst Wnk1 Itpr3 Csrp3 Myom1 Tbx15 Hif1an Atp2a1 Mcu Jph1 Smyd1 Pfkm Slc25a37 Usp13 Nr1d1 Agl Trio Kcnn3 Cpeb2 Acta1 Sel1l3 Hrc Adss1 Scn4a
Igfn1 Igf2 Ablim2 H2bc4 Nptx1 Ccdc141 AI464131 Myom2 Mustn1 Unc45b Angptl2 Ppp1r14c Aif1l Fn3k Klhl41 Enah Cacnb1 Ano5 Pgm5 Fgf21 Tnni2 Pgam2 Nuak1 Capn3 Tpm2
Erbb3 Capn1 Srl Ca8 Usp28 Art1 Sypl2 Dst Mybpc1 Xirp1 Ephb3 Kank1 Gprc5b Fnip1 Dip2c Cavin4 Myh7 Camk2d Styxl2 Cryab Lmod2 Frem2 Pdia4 Stk17b Myl6b
Kif1b Camk2b Dpep1 Slc5a3 Hspb2 Neurl1a Reep1 Plekhh1 Lmcd1 Eno3 Ttn mt-Nd5 Micu1 Dhrs7c Sspn Nrap Myh4 Cacna1s Trim72 P4ha1 Myo18b Tcap Pdp1 Trdn Tnni1

Set: Barx2 Pax7 Antagonistic Satellite GSE53398 1
Study: GSE53398
